Organism: Homo sapiens
Source: Enrichr library LINCS L1000 Chem Pert
Set type: genes differentially expressed after treatment with a drug or compound
Resource: https://clue.io/

Up-regulated or higher (32):
NPR2 RASA1 HAVCR1 BHLHE40 TBC1D9 KLHL35 DTNA KCNK15 BMP7 LEPR LDB3 TMEM144 SRCAP HEMK1 CWC25 CPNE6 CDX1 KCTD14 TNPO2 HOXB8 LILRB3 AURKA KBTBD11 CD4 NFIB
CRBN PIN1P1 CAD ABCD3 LSM14A CCKAR ITFG2

Down-regulated or lower (30):
ABHD2, ADAM5, ADAMTS9, AOX1, APEH, APOC4, ASGR2, AVEN, B9D2, BRCA2, CASP3, CDK2, CLCN7, CRYZ, DIAPH2-AS1, DNAJC9, DSG2, FTSJ1, GP2, HADHB, HNRNPH2, HSD17B12, KCNK1, LILRB3, LINC01565,
NUP93, RAB27A, RETREG2, TIMM17B, TMEM230

Gene list: CPC002 VCAP 6H-alprostadil-10.0
